Organism: Homo sapiens
Source: Harmonizome dataset NIBR DRUG-seq U2OS MoA Box Gene Expression Profiles
Set type: drug perturbation
Association: gene-drug perturbation associations by differential expression of gene following drug perturbation
Measurement: gene expression by RNA-seq

Decreased expression (2):
NABP1, PACS2

Gene list: BF-32-CI54_0.1uM
Dose=0.1uM (Novartis)
